Organism: Homo sapiens
Source: Harmonizome dataset CM4AI KOLF21J CRISPRi Gene Perturbation Atlas
Set type: gene perturbation
Association: gene-gene perturbation associations by differential expression of gene A following perturbation of gene B
Measurement: gene expression by RNA-seq

Increased expression (250):
OR11H4, SLC16A8, GDNF, SFXN3, TNFSF13, CC2D2B, SHCBP1L, SERF1A, RFPL3, BIRC3, RAPSN, BSX, DSG3, DAPP1, SPOCK2, PROKR1, PI16, BSND, HCRTR1, NXPH4, MBLAC1, HES3, OR10A2, LRRC14B, CCDC68,
C3orf22, C1orf141, NMUR1, CFAP54, FAM9B, KIAA1755, SLC10A6, RASGRF1, CCR10, NFE2, ICAM4, CACNG3, LPO, ETV7, SP6, MS4A18, SLC28A2, WNT8B, ABI3BP, GNRHR, MISP, CRYGB, OXT, B3GNT9, PTGS1,
ATP1A4, ANPEP, TNFRSF13B, DRC5, BDKRB1, TSPAN8, CD70, KL, PRDM6, UGT2A1, DLK2, FRK, TAS1R1, PGA5, SBSN, PAPOLB, ACSL5, LOC114841035, TEX53, LOC124902436, H4C14, CFAP141, SPACA9, TCIM, CCDC9B,
OTOF, TMPRSS4, IQCF1, CELA2A, OVOL1, FOXD1, OR4N2, OR2A5, HHEX, RAET1E, ZNF99, SLC22A14, SIX6, UPK3B, ENPP6, INHBC, CAPN11, LGALS7B, S100G, CCR9, SLC9A9, SLC45A2, MYH15, IDO2, THPO,
TNFRSF18, SERTAD4, TRIM63, IRF7, INHBA, AQP4, FOXE3, ALOXE3, VWA7, KISS1, PPP1R14C, KLK14, KLK5, C8B, TAAR2, CFAP61, FIBIN, RANBP3L, BPI, GCOM1, SCARF1, BPIFB3, ADAM2, NPFFR1, AKNAD1,
HKDC1, TAF7L, CDH10, CBX4, MAGED4B, NTN5, DKK1, ZBTB7B, PLA2G5, SMPD1, C22orf31, SLC17A6, GJC2, LRRC24, GALNTL5, OR52N2, KCNA5, KCNA1, SERPINB5, TMEM31, INCA1, PRTN3, LHX2, MYLK2, LY6G6D,
SLC25A34, IGIP, TSPAN19, SERPINB7, UPK1A, ADGRF5, ANGPTL3, SMIM22, HEPN1, MAGEA2B, SUN5, FBXO39, MBOAT4, CBFA2T3, P2RX7, SMYD1, PXT1, CCNO, USP17L7, THEM5, GPBAR1, GPR12, LAMP5, SOX30, C11orf91,
SYTL4, CERS3, GRAPL, MAGEA10, CCDC152, C11orf96, RNF112, HINT3, ZNF582, SLC41A3, OVCH1, SCG5, GOT1, PLEKHD1, RALGAPA2, INTU, UBR2, ABTB2, TMEM184C, PAK4, F2R, SLC2A4RG, POLR2K, SPATA45, RGPD5,
PADI3, ANKRD61, ADGRV1, RRAGA, BRINP2, OAZ1, ARHGDIG, PNMA8C, LONRF2, HLA-DRA, PRELID2, GDF5, XK, CCDC63, ZNF112, CNTD1, PDE6G, COL6A3, SOX7, CES3, IL21R, CFAP43, SLITRK4, OAZ2, PLCD1,
COLEC12, GPC6, ASB6, ZFP64, ALKBH2, ERLIN2, ABLIM1, CROT, RCC1L, ANO9, RTF1, WASF1, APELA, ZNF559, PNN, PWWP2B, SETBP1, CBR4, PLPP5, RND2, DIMT1, OGT, CLK1, ZMYM3, RBMS1

Decreased expression (111):
- CFAP70 (cilia and flagella associated protein 70)
- ABCA2 (ATP binding cassette subfamily A member 2)
- UPP2 (uridine phosphorylase 2)
- ABHD15 (abhydrolase domain containing 15)
- BCO2 (beta-carotene oxygenase 2)
- IRX3 (iroquois homeobox 3)
- CHRDL1 (chordin like 1)
- OR51I2 (olfactory receptor family 51 subfamily I member 2)
- ZNF441 (zinc finger protein 441)
- KDM6B (lysine demethylase 6B)
- TGM3 (transglutaminase 3)
- DISP2 (dispatched RND transporter family member 2)
- GSTT2 (glutathione S-transferase theta 2 (gene/pseudogene))
- ETV2 (ETS variant transcription factor 2)
- C7orf25 (chromosome 7 open reading frame 25)
- GPR162 (G protein-coupled receptor 162)
- HYAL1 (hyaluronidase 1)
- ASB16 (ankyrin repeat and SOCS box containing 16)
- OVGP1 (oviductal glycoprotein 1)
- TTPA (alpha tocopherol transfer protein)
- SPSB1 (splA/ryanodine receptor domain and SOCS box containing 1)
- NDUFB10 (NADH:ubiquinone oxidoreductase subunit B10)
- NHLRC1 (NHL repeat containing E3 ubiquitin protein ligase 1)
- TMC4 (transmembrane channel like 4)
- ARHGEF33 (Rho guanine nucleotide exchange factor 33)
- NAT16 (N-acetyltransferase 16 (putative))
- PAG1 (phosphoprotein membrane anchor with glycosphingolipid microdomains 1)
- GNGT2 (G protein subunit gamma transducin 2)
- ANKFN1 (ankyrin repeat and fibronectin type III domain containing 1)
- PWWP3B (PWWP domain containing 3B)
- ADORA1 (adenosine A1 receptor)
- SLCO2A1 (solute carrier organic anion transporter family member 2A1)
- KCTD21 (potassium channel tetramerization domain containing 21)
- F10 (coagulation factor X)
- BEAN1 (brain expressed associated with NEDD4 1)
- ZNF547 (zinc finger protein 547)
- GJC3 (gap junction protein gamma 3)
- DCAF12L1 (DDB1 and CUL4 associated factor 12 like 1)
- SMPD3 (sphingomyelin phosphodiesterase 3)
- WDR53 (WD repeat domain 53)
- ARHGAP24 (Rho GTPase activating protein 24)
- NR5A2 (nuclear receptor subfamily 5 group A member 2)
- DHX36 (DEAH-box helicase 36)
- SPAG1 (sperm associated antigen 1)
- MRPL40 (mitochondrial ribosomal protein L40)
- PRPF40A (pre-mRNA processing factor 40A)
- USP22 (ubiquitin specific peptidase 22)
- FXYD6 (FXYD domain containing ion transport regulator 6)
- USPL1 (ubiquitin specific peptidase like 1)
- ADPRH (ADP-ribosylarginine hydrolase)
- CNOT6L (CCR4-NOT transcription complex subunit 6 like)
- PRRG2 (proline rich and Gla domain 2)
- MROH8 (maestro heat like repeat family member 8)
- TMEM269 (transmembrane protein 269)
- TOMM40L (translocase of outer mitochondrial membrane 40 like)
- FHIP2B (FHF complex subunit HOOK interacting protein 2B)
- MAPKAPK5 (MAPK activated protein kinase 5)
- EDRF1 (erythroid differentiation regulatory factor 1)
- POLG2 (DNA polymerase gamma 2, accessory subunit)
- IFT80 (intraflagellar transport 80)
- MPST (mercaptopyruvate sulfurtransferase)
- ELK1 (ETS transcription factor ELK1)
- PDGFRA (platelet derived growth factor receptor alpha)
- PDE2A (phosphodiesterase 2A)
- RASGRP4 (RAS guanyl releasing protein 4)
- TBC1D32 (TBC1 domain family member 32)
- ARHGAP32 (Rho GTPase activating protein 32)
- SASS6 (SAS-6 centriolar assembly protein)
- MCM8 (minichromosome maintenance 8 homologous recombination repair factor)
- TESK1 (testis associated actin remodelling kinase 1)
- ZNF879 (zinc finger protein 879)
- DMAC1 (distal membrane arm assembly component 1)
- TMEM62 (transmembrane protein 62)
- PLAAT5 (phospholipase A and acyltransferase 5)
- MYOM1 (myomesin 1)
- TSPOAP1 (TSPO associated protein 1)
- HNF4G (hepatocyte nuclear factor 4 gamma)
- SETDB2 (SET domain bifurcated histone lysine methyltransferase 2)
- CEBPG (CCAAT enhancer binding protein gamma)
- MMD2 (monocyte to macrophage differentiation associated 2)
- SMIM24 (small integral membrane protein 24)
- MDK (midkine)
- C1QL1 (complement C1q like 1)
- HLA-DRB1 (major histocompatibility complex, class II, DR beta 1)
- NDUFS4 (NADH:ubiquinone oxidoreductase subunit S4)
- TEAD3 (TEA domain transcription factor 3)
- MAFG (MAF bZIP transcription factor G)
- UTP6 (UTP6 small subunit processome component)
- NTN4 (netrin 4)
- CAPN6 (calpain 6)
- TMEM60 (transmembrane protein 60)
- AKAP11 (A-kinase anchoring protein 11)
- THY1 (Thy-1 cell surface antigen)
- WDR33 (WD repeat domain 33)
- ZNF878 (zinc finger protein 878)
- XYLB (xylulokinase)
- MACROH2A1 (macroH2A.1 histone)
- CRTC3 (CREB regulated transcription coactivator 3)
- MVB12A (multivesicular body subunit 12A)
- BLMH (bleomycin hydrolase)
- ATN1 (atrophin 1)
- IARS1 (isoleucyl-tRNA synthetase 1)
- PSTK (phosphoseryl-tRNA kinase)
- TPX2 (TPX2 microtubule nucleation factor)
- PLA2R1 (phospholipase A2 receptor 1)
- DYNLT2 (dynein light chain Tctex-type 2)
- LGALS1 (galectin 1)
- USP38 (ubiquitin specific peptidase 38)
- CD2AP (CD2 associated protein)
- CAPZB (capping actin protein of muscle Z-line subunit beta)
- DNAJC18 (DnaJ heat shock protein family (Hsp40) member C18)

Gene set: HCN3
hyperpolarization activated cyclic nucleotide gated potassium channel 3. This gene encodes a multi-pass membrane protein that functions as a voltage gated cation channel. The encoded protein is a member of a family of closely related cyclic adenosine monophosphate-binding channel proteins. Alternative splicing results in multiple transcript variants. [provided by RefSeq, Aug 2012] (NCBI Entrez Gene Database, 57657)
